Gene set: CTSA
Species: Homo sapiens
Database: Harmonizome dataset CM4AI KOLF21J CRISPRi Gene Perturbation Atlas
Description: cathepsin A. This gene encodes a glycoprotein which associates with lysosomal enzymes beta-galactosidase and neuraminidase to form a complex of high molecular weight multimers. The formation of this complex provides a protective role for stability and activity. Deficiencies in this gene are linked to multiple forms of galactosialidosis. Alternatively spliced transcript variants encoding different isoforms have been found for this gene. [provided by RefSeq, Jul 2008] (NCBI Entrez Gene Database, 5476)
Set type: gene perturbation
Association: gene-gene perturbation associations by differential expression of gene A following perturbation of gene B
Measurement: gene expression by RNA-seq

Increased expression (235):
CHADL, DDN, TNFSF15, PEAR1, IL5RA, SH2D7, HBA1, KCNJ9, MSC, LRG1, CASP4, KRT23, CNTNAP4, PARP3, SCG2, GPR55, SLC26A3, OR51A7, PPBP, PDYN, FOXA2, MILR1, SPINT3, CXCL1, TPSD1,
ACY3, CYP7A1, SPACA5, THEMIS, PRR29, PCDHGA11, IRX4, MAGEC3, NLRP6, GYS2, ZAP70, LGALS4, GNAT3, TDRD9, OR1L6, TMEM71, PPP2R3B, SLC28A2, CX3CR1, TCP11, ACOT12, KIF19, OR9H1, ROPN1L, ST6GALNAC1,
PLN, TCERG1L, STX11, TAF9B, NEURL3, SAG, BDKRB1, C3AR1, ZNF726, GNGT2, ADAMTSL4-AS2, MAP3K4-AS1, TEX13C, H2BC3, ELOA2, PLPP4, PLAAT4, ANGPTL8, SQOR, MYEOV, ZNF441, OR7D2, GOLGA6L2, MAG, TRIM67,
POMC, PCDHA3, ISM2, FAM153A, GUCA1C, SRL, DMBX1, TPTE, C6, CLEC6A, HNF1A, LTF, DLK2, DLK1, PNPLA1, LRRC73, HAL, STARD6, PDE6A, VWC2L, HSPB2, FATE1, CXCR5, CYSLTR1, DUOX2,
FAM163A, RNASE11, ADAM8, ADAM2, EFCAB3, TUBA8, SERPIND1, PLA2G4B, GP1BB, TFAP2A, NPPA, FNDC5, MYF6, ERICH3, SLC6A17, FAM177B, COX6A2, FCRLB, AGAP2, PRSS38, CISH, PSG3, KLHDC1, WNT10B, DRC1,
ITGB7, IL9R, C2CD4B, PCDHGA4, NUPR1, TEKT2, SLC22A24, RNF225, ZCCHC12, GSDMC, FOXS1, CALML6, MAPK11, PF4V1, ANXA1, NUTM2F, CROCC2, NUTM2D, CCDC166, FGF10, SLC38A11, CLCA4, ECM1, C10orf90, CIB4,
ANKRD2, ZPLD1, PPY, CHRDL2, PPP1R3A, HSD17B1, DHFR2, CBFA2T2, ALOX5, VSIG1, POU3F4, UBE2B, FSD2, ADAM33, PIK3R2, IMPG2, FRMD1, NFAM1, UBAP1, CDCA3, KBTBD2, KLF7, KATNB1, YY1AP1, SCD5,
CCDC25, PRADC1, NPIPB11, MCTP1, FBXO11, ANKRD23, ZNF620, ZNF74, CBLB, RNF157, STAMBP, TPP2, SPRED1, CENPL, CATSPER2, ARIH2, PHKG1, GRIK1, SREBF2, SPNS1, TAOK1, IL3RA, ZMAT1, MOSMO, SMKR1,
FGR, TKFC, ADGRA1, CRYBA1, SLC9A5, CARD8, PIGQ, DENND5B, FOCAD, OVOL3, PXK, EPB41L4A, PRELP, KLHL10, GAP43, MOV10, RNF20, MAP3K12, DYRK1B, TTC1, CENPO, IGSF3, SPDYE17, C15orf61, GLB1,
TMEM260, GMPPA, DKKL1, THAP3, MAPK8IP1, CPSF4, FAM168B, RELT, SLC26A11, ZNF277

Decreased expression (109):
PHOX2A, GJA5, DISP2, REN, ALDH3B1, ALDH8A1, GET4, OGFOD2, KRTAP5-11, PSTPIP1, SSUH2, ZNF404, AHSG, SLC24A5, CRHR1, SPACA9, ANO1, GLIPR1, JAML, CXCL16, SMIM17, IQCN, TLE6, KLK7, ARL13A,
PCDHB10, TMEM17, NOTCH2, HMGB1, BTNL9, ATP6V1G1, SH3BGRL2, SAC3D1, DENND6B, RPL4, PIEZO1, ABRACL, NHSL1, SGSH, ZNF44, POMP, ACOT13, ANK1, GAS2L3, RPS20, TMOD2, IGHMBP2, EMP2, GLOD4, CD24,
AK4, SLCO6A1, UCHL5, SMIM30, ZNG1E, MICU3, FAM50B, ARID5A, YAF2, TMSB4X, ADPRM, GMFB, PPTC7, YWHAQ, NOAZFP, URB2, MED23, LBP, TMEM126B, HSP90AB1, KIF2A, TMEM8B, OVOL1, MSTO1, TRIM54,
THBS3, DRC11, SDHA, FADS2, DAXX, LMNB1, MSRB1, CMYA5, MAVS, JTB, NHERF1, DDHD1, RFESD, SEC31A, PDCD6IP, ZNF469, UCK1, SLC38A7, PRR13, YWHAZ, SGCD, EDF1, SRSF11, PSMB7, TPM3,
ECEL1, TCF15, SMC1A, ACHE, MRPL11, HNRNPA1, H4C1, PTK2B, NR2F6
